# BRD-A18328003_GDC-0980_BT20_24_h_10_um

Organism: Homo sapiens
Source: Harmonizome dataset LINCS L1000 CMAP Signatures of Differentially Expressed Genes for Small Molecules
Set type: small molecule perturbation
Association: gene-small molecule associations by differential expression of gene following small molecule perturbation
Measurement: gene expression by L1000 assay

Increased expression (91):
NEAT1, SELENOP, HMOX1, TPP1, CD55, H2AC25, CCNG2, CYTH1, CTSS, TSC22D3, BRD8, ABCG1, FZD6, SGK1, SFRP4, KLHDC2, PDCD4, CREBL2, FOXN3, RTN2, KLF9, CBX7, CTSA, SNCA, DUSP22,
TMT1A, MLANA, GPR137B, BACE2, GRN, UBE2B, TAX1BP1, SYF2, SOX4, SAT1, H1-2, OXA1L, YPEL5, EGFR, CCDC28A, RB1CC1, ZBTB18, SOS2, EEIG1, HLA-E, H2AC6, STXBP2, KIF13B, N4BP2L1, MXI1,
CDKN1B, ABHD4, CALCOCO1, OGT, HECA, TNIP1, IGBP1, PMEL, ENPP2, GCC2, ANKRD10, KDM3A, PIK3IP1, STON1, GLUL, HSD17B11, ERBB3, GOLGA8A, TNFSF10, HBP1, 1060P11.3, CAST, RALGDS, MYLIP, TOB1,
GADD45B, TRAK2, AUH, CAMLG, RBP1, KLHL24, NPDC1, PHF1, EIF4B, ARHGEF3, GATM, PGGHG, NBR1, GPNMB, CDK19, LGALS8

Decreased expression (94):
MSMO1, LRP8, SNRNP25, RRM2, LIMCH1, MCM7, MMP12, SLC16A3, PNP, STRA13, UAP1, CKS1B, CAV2, HMGCS1, ATP1B1, S100A8, LTF, ANXA3, KRT19, CDC42, TRIP13, PEA15, AMMECR1, KMO, AK4,
TK1, SDF2L1, MYBL2, RAN, RANBP1, SERPINB5, PPP1R3C, EMG1, TLCD3A, DDX17, ADGRG2, AKR1C1, TPM1, MALL, NME1, PYCR1, CDC25A, MCM10, GALE, DTL, TIMM8B, CDC45, VRK1, HSPA8, PDXK,
SFN, CASK, S100P, SLC43A3, PFKP, TCL1A, CSE1L, MMP9, AKR1B10, PLOD2, G0S2, TIPIN, ZWINT, SKP2, MCM6, SLPI, CD24, MAP1B, PRKCB, MLF1, CENPU, TUBB2A, ENO1, PPIF, CALU,
CA2, HPRT1, TYMS, PCNA, NRIP1, PRMT1, IGKV1-5, LRRC59, MCM3, MRPL12, NUCKS1, AKR1C2, SRM, TMEM45A, CDC6, PGM1, SQLE, S100A9, KCTD12
